RCHY1 (DataSet_03_221)
Homo sapiens, KnockTF

Method: differential expression after knockdown or knockout of a transcription factor or cofactor; direction is not given

Most changed genes, in the source's order (500):
NCOA3, PDE9A, APPBP2, RIPK1, RCHY1, NF2, CTDSP2, ACTN2, TIMP1, AKAP12, ECM1, DPP6, CAV1, EPHA3, KRT6C, ACTG2, TRPM8, SLC16A6, PAQR5, NPAT, CPSF6, RBAK, ACSL3, ETFA, ACO1,
ZNF318, CYP27B1, AGR2, LIFR, LOX, CREB3L2, PLPP1, ZAP70, CD302, PA2G4, RHOU, MAPK6, TACR3, ZNF148, KYNU, STK39, FABP2, UBE3A, CARM1, TMPRSS2, ZZZ3, NCOR2, DLX1, SYNJ1, CLDN12,
GNAQ, KAT2B, NCOA7, MX2, GLUD1, ZFX, PTPN11, SSR3, ODC1, HEY2, LAMC1, ERGIC2, ID1, CENPQ, DTL, TRIM36, ID2, TFRC, CACNB3, TCEA1, CFHR4, EFCAB6, CYP11A1, RAN, AGL,
EFNA5, CITED2, SLC4A3, CHD8, FERMT2, FAS, HS3ST1, BRCA1, TCF7, SOD3, ALDH1A3, KDELR3, ETV1, GSK3B, RRP7A, GHR, HSD17B2, CEACAM5, PRKAR2B, ARID1A, MXI1, NMI, PRIM1, HSD17B12, XBP1,
FBXW2, UGDH, HPRT1, TRAM2, OTUD4, RELN, RAD9A, MYC, KLF5, MTDH, CENPE, ERO1A, SSBP2, CSTB, SMARCAD1, CDC6, PRDX1, MKLN1, ITGAV, PGC, SEC24A, HERC3, ALCAM, HSD17B6, EEF1E1,
RCN1, PPP3CB, UXT, UBE2L3, PAK1IP1, SKP1, DNM1L, EP300, ABCA5, LCP1, EMP2, C1orf21, ZNF268, NENF, SNX25, STXBP1, IGFBP3, ADARB1, RANBP9, CHAF1B, RBBP6, TWF1, RAB4A, USP10, CDC27,
JADE2, FKBPL, CDK4, RLN2, KTN1, MOCOS, KDELR2, SEC61B, CDC25C, NAT1, DNAJC3, SLC38A2, EAF2, FBXO38, ACTN4, SDCBP, ESD, RAD50, SELENBP1, MRPL33, HSP90AA1, NDUFA12, YY1, FHL2, NKX3-1,
MTHFR, CBX1, SLBP, CLGN, MLLT3, NCK1, LPGAT1, FMO5, KLF10, ACAT2, PRKD1, PRKACB, C1D, RAD54B, PSMA1, RHOA, RBPJ, UBE2V1, SRSF2, SORD, GABRB3, PMM2, RAB6A, ATAD2, ST3GAL1,
GGCX, DNASE1L3, MGAT2, ARHGDIA, LAMA4, COMMD1, EXO1, SEPTIN7, DSCC1, EPS8, STS, JUN, H2AC13, MSH3, GLRX2, PAEP, LRRC14, DDT, ZSCAN26, PGM3, SNU13, ADCYAP1, FKBP5, PHYH, KLK4,
AP2S1, SIRT1, KRR1, RNF6, EIF3I, RECQL, DNAJA1, RNF14, RBMX, TUSC3, IDE, NAE1, PSMD14, GALK2, GAS2L1, TBP, MPHOSPH9, HSPA5, DNAJB1, NFIA, ARRB2, ACTR3, OXTR, USP14, SENP1,
WAS, H3C10, IL1R1, IPO5, COX5A, GFER, AKAP13, MGMT, BAZ1A, GNAI2, PPIB, PPP1CC, NCOA6, SRA1, NFIX, TEAD4, HMBS, LPP, HSF1, AIMP1, SUCLG1, GCSH, TMF1, LAT2, GALNT1,
IRF2, CPD, SLC26A2, ZNF195, PMS1, MTMR9, VAPA, COPS2, JUP, PGRMC1, PURA, ST6GALNAC1, ATP6V1A, PRKAR1A, GTF2E2, DECR1, PDIA5, GLI2, NUCB2, ARL1, PPIP5K2, PPM1K, ENPP5, TAF9, CTNND1,
CAPRIN1, PSMC3IP, DDC, MAPKAPK3, IMPA1, FKBP4, TSNAX, ARHGAP11A, NMB, RASA1, HADHB, LIG1, HSF2, WDHD1, SMARCA2, DYNLT3, RAD54L2, CYP51A1, PTPRR, SSB, NRIP1, HSD17B10, PAWR, ACADM, MRPL39,
SNX19, ADORA2B, ANP32A, UGT2B17, PIK3CG, ADSS2, INSIG1, TRO, B2M, PIAS2, STK17B, FUCA1, GRB14, NR2C1, ADD3, ANKH, DNTTIP2, ATXN10, RNF4, EGFR, CCT7, LMAN1, RHOH, KIF20A, RBX1,
IFNGR2, TRIM45, PAQR6, MAP3K11, GADD45G, GSTM3, MAPT, HMGCL, ST8SIA1, UBE2K, PPFIBP1, MT1B, EIF4G1, PMAIP1, TOB1, SLC22A3, LGALS8, GCLM, UGT2B15, GCA, GRB10, EIF5B, PTEN, ANXA2, NSF,
CLDN8, COX17, APC, CDKN1A, CCNA2, RNASEL, CCNC, MEST, SPHAR, MACROD1, P4HA1, ZMIZ1, GSTA2, AKAP1, RPL13A, PIAS1, NUDT5, LSS, UCHL5, CA12, UBE2I, HMGN3, SRP19, TRIP4, SMARCE1,
RPLP0, NEDD4L, SAP18, PSMD8, SSR1, CDC25B, ARHGEF12, EXT2, MAP4K5, TBC1D10A, ATF3, TRA2B, BARD1, ALDH2, PHLDA2, FYRD1, NFKB1, GREB1, DHCR24, CLK2, IDH1, PEPD, SREBF1, MED21, KMT2A,
TNFAIP3, GCH1, BLVRA, BPTF, TRPC1, PTPN12, TCF4, TIGD1, ATF7, MDM2, VEGFB, WRN, PATZ1, PTPA, ARID5A, CCT4, PSMA6, FBXO7, DUSP4, DYNLL1, ROR1, UBE2V2, TPD52, NSD2, SMC6,
PACSIN2, ARPC3, NELFCD, ABCC4, YWHAH, HSD17B7, CTSB, SMAD6, PLCB4, SASH1, HK1, TARBP1, TOB2, CCNG2, ZNF174, SLC25A11, PDE7A, EIF2S2, XRCC6, ADK, DSP, CRIP1, GSTT2, CXCL8, ANTXR1,
IDI1, HSPD1, HCCS, BMPR1A, HOXC13, HNRNPA1, RB1, SEC14L1, SERPINB5, TFPI, SOD1, TMEM39A, CAMKK2, PRKCA, GOT1, ZNF77, HMGCR, CALD1, PCDH11X, CBX3, MMD, SLC31A2, ERI2, UBE2D3, S100A11
